LJP005 HS578T 24H-PF-477736-10
Homo sapiens, Enrichr library LINCS L1000 Chem Pert

Set type: genes differentially expressed after treatment with a drug or compound
Resource: https://clue.io/

Up-regulated or higher (93):
- ACAA2 (acetyl-CoA acyltransferase 2)
- ACAT2 (acetyl-CoA acetyltransferase 2)
- ADRB2 (adrenoceptor beta 2)
- ASCL1 (achaete-scute family bHLH transcription factor 1)
- AURKA (aurora kinase A)
- BDH2 (3-hydroxybutyrate dehydrogenase 2)
- BLNK (B cell linker)
- BTG2 (BTG anti-proliferation factor 2)
- CA11 (carbonic anhydrase 11 (inactive))
- CAMLG (calcium modulating ligand)
- CARMIL1 (capping protein regulator and myosin 1 linker 1)
- CDKN1A (cyclin dependent kinase inhibitor 1A)
- CHI3L1 (chitinase 3 like 1)
- CST3 (cystatin C)
- CYBA (cytochrome b-245 alpha chain)
- CYP51A1 (cytochrome P450 family 51 subfamily A member 1)
- DCN (decorin)
- DHCR24 (24-dehydrocholesterol reductase)
- DHCR7 (7-dehydrocholesterol reductase)
- DUSP4 (dual specificity phosphatase 4)
- EBP (EBP cholestenol delta-isomerase)
- ELANE (elastase, neutrophil expressed)
- EVI2A (ecotropic viral integration site 2A)
- FADS2 (fatty acid desaturase 2)
- FDPS (farnesyl diphosphate synthase)
- FLRT3 (fibronectin leucine rich transmembrane protein 3)
- FOXO4 (forkhead box O4)
- FTH1 (ferritin heavy chain 1)
- GAS1 (growth arrest specific 1)
- GLUL (glutamate-ammonia ligase)
- GOLGA8A (golgin A8 family member A)
- GPNMB (glycoprotein nmb)
- GRN (granulin precursor)
- GSN (gelsolin)
- GULP1 (GULP PTB domain containing engulfment adaptor 1)
- GZMB (granzyme B)
- H2AC6 (H2A clustered histone 6)
- H2BC8 (H2B clustered histone 8)
- HMGCR (3-hydroxy-3-methylglutaryl-CoA reductase)
- HMGCS1 (3-hydroxy-3-methylglutaryl-CoA synthase 1)
- HSD17B11 (hydroxysteroid 17-beta dehydrogenase 11)
- ID2 (inhibitor of DNA binding 2)
- IDI1 (isopentenyl-diphosphate delta isomerase 1)
- IFI27 (interferon alpha inducible protein 27)
- IGBP1 (immunoglobulin binding protein 1)
- INSIG1 (insulin induced gene 1)
- IRS1 (insulin receptor substrate 1)
- JUND (JunD proto-oncogene, AP-1 transcription factor subunit)
- KLHL21 (kelch like family member 21)
- LAMA2 (laminin subunit alpha 2)
- LAMP5 (lysosome associated membrane protein 5)
- LDLR (low density lipoprotein receptor)
- LMO3 (LIM domain only 3)
- MAN1A1 (mannosidase alpha class 1A member 1)
- MAN2B1 (mannosidase alpha class 2B member 1)
- NDRG1 (N-myc downstream regulated 1)
- NPC2 (NPC intracellular cholesterol transporter 2)
- NXF3 (nuclear RNA export factor 3)
- P4HTM (prolyl 4-hydroxylase, transmembrane)
- PBXIP1 (PBX homeobox interacting protein 1)
- PEG3 (paternally expressed 3)
- PIK3R3 (phosphoinositide-3-kinase regulatory subunit 3)
- PSD3 (pleckstrin and Sec7 domain containing 3)
- QKI (QKI, KH domain containing RNA binding)
- RARRES2 (retinoic acid receptor responder 2)
- RASSF2 (Ras association domain family member 2)
- REEP5 (receptor accessory protein 5)
- RGCC (regulator of cell cycle)
- RGS2 (regulator of G protein signaling 2)
- RNASE1 (ribonuclease A family member 1, pancreatic)
- RNASET2 (ribonuclease T2)
- S100A8 (S100 calcium binding protein A8)
- SAT1 (spermidine/spermine N1-acetyltransferase 1)
- SC5D (sterol-C5-desaturase)
- SCD (stearoyl-CoA desaturase)
- SELENOP (selenoprotein P)
- SERPINF1 (serpin family F member 1)
- SFRP4 (secreted frizzled related protein 4)
- SLC1A1 (solute carrier family 1 member 1)
- SLC4A4 (solute carrier family 4 member 4)
- SOD2 (superoxide dismutase 2)
- SOHLH2 (spermatogenesis and oogenesis specific basic helix-loop-helix 2)
- SOX4 (SRY-box transcription factor 4)
- SPON1 (spondin 1)
- SPON2 (spondin 2)
- SQLE (squalene epoxidase)
- TM7SF2 (transmembrane 7 superfamily member 2)
- TMEM97 (transmembrane protein 97)
- TMT1A (thiol methyltransferase 1A)
- TSPAN3 (tetraspanin 3)
- VCAN (versican)
- XIST (X inactive specific transcript)
- YPEL5 (yippee like 5)

Down-regulated or lower (64):
ASCC3, ASNS, ATP1B1, BNIP3, CCN1, CCNA2, CCND1, CCNF, CD200, CD24, CDC42EP3, CDC6, CDK1, COL5A1, COL9A3, CRYBG1, CSE1L, CTPS1, DDX3Y, DEK, DTL, EIF4EBP1, EPHA2, FOSL1, FOXM1,
GABPB1, GALE, HLA-DQA1, HLA-DQB1, HNRNPD, KDM5D, KLF4, KRT23, KRT7, KRT81, MAFF, MELK, MTHFD2, MYO10, NEBL, NEDD9, NET1, NFE2L3, NIBAN1, NTRK2, NUSAP1, PAICS, PDLIM2, PHLDA1, PSAT1,
RAD51AP1, RCAN1, RFC2, RPS4Y1, RRM2, SERPINE1, SLC1A4, SORBS2, STC2, SYNM, TOP2A, TYMS, UBE2C, ZWINT
